Silenced gene: MXRA8
Species: Homo sapiens
Database: CM4AI KOLF21J CRISPRi Gene Perturbation Atlas, Harmonizome

Up-regulated genes (209):
IRF5, FHL5, GPR68, C7, PRR20G, DEFB135, GATA5, CYP4B1, GP1BA, RPS13, SOST, FOXD1, SPATA25, GALR2, MTMR2, PLAAT2, MTCH2, CD63, GPR150, CMTM5, GNG8, FIMP1, MBOAT4, RNF133, TSSK1B,
SLC26A2, SHE, LPAR2, LORICRIN, RBP4, MINDY3, DHRS9, WFDC13, CSAG1, TCP11, PATE4, NAT8, LOC124906892, BMPR2, SLC35G6, NPIPA8, SPP2, GRAP, SCN3B, PNMA6F, LRRC49, HMGCLL1, WDR38, ASB15, SEC23B,
ZNF236, PLVAP, EDN2, SPINT3, MAP3K7CL, FAIM2, EZHIP, PRSS57, PFN1, PTGFR, OR6J1, SLC17A3, TANK, SPATA31G1, C1orf162, OTOR, GFRA3, GAPDH, POLR2J, ANKRD30B, NAA60, TREML1, PATE3, DYNAP, ASB10,
ATP2B3, ABLIM3, CEACAM8, SULT2A1, SCTR, ZMYND10, ESPL1, DOCK7, GUCA1C, FBXO47, S100A5, CPB1, MBD3L3, MOSPD2, INTS8, EDAR, RBMS3, IL36G, FAU, XKR3, PGS1, ABCD2, PCED1B, ZNF738, LANCL3,
CST5, SLC22A9, DOK2, CIB3, CPLX3, NAA11, EIF3F, PRDM12, MEX3B, DMP1, TEX13A, NOTCH2NLB, CNTNAP4, OR2Z1, SLC7A1, AP1S2, CNPY4, PCDHB8, TMEM212, PLA2G2C, NAPRT, RPL39, CCDC177, ZNF512, NR1H4,
RPS6KB1, PPEF2, IL10RA, PPP1R14D, SMIM43, LARGE2, RSPH10B, MTUS1, OR5B2, RPL10A, CLDN9, AMPD1, PELP1, NOL9, PTGIR, CBARP, YIPF7, ASCL1, TBPL2, NTNG2, EEF1A1, PRSS54, VWA7, DDTL, OXGR1,
POFUT4, SH2B2, RD3, CCN5, MED6, ENTPD8, CA7, MTX2, MCTS1, CYP3A7, MRPS18A, PRH2, LY6G6D, GLYATL1B, RTRAF, HORMAD1, LRRC31, PAG1, ALDH1A1, PRRC2C, MSRB3, ADH1A, TNFSF10, MC5R, FAM50A,
ZNF385B, FOXC1, LIPJ, ADIG, ZPR1, PCDHA2, TEKTIP1, PDHB, SMIM35, KASH5, LPA, MS4A4A, ARL14EPL, SREBF2, CXCL2, KCNJ1, NHLRC1, TRIM17, H2AC1, ROPN1, TUBAL3, C9orf152, DBX2, CATSPERZ, EYA1,
PRR18, LGALS3BP, CLDN22, AGAP4, ZNF22, CD5, CLEC4C, OR14J1, CLDN16
